Edoxaban (tosylate monohydrate)_SW48
Homo sapiens, Harmonizome dataset Tahoe Therapeutics Tahoe 100M Perturbation Atlas

Edoxaban (tosylate monohydrate) perturbation in SW48 cell line (Tahoe Therapeutics)

Set type: drug perturbation
Association: gene-drug perturbation associations by differential expression of gene following drug perturbation
Measurement: gene expression by RNA-seq

Increased expression (100):
SLC2A1, PPFIBP1, PDE4B, FLOT1, BIRC3, ITPRID2, NUP58, RUNX2, SRRM2, EGFR, EIF4B, KDM6A, KMT2C, RNF43, FAR1, DSPP, NBAS, P4HA1, EEF1A1, CPOX, FAT1, TGFB2, CCNL1, EREG, OGT,
HIVEP2, DSCAM, GCLC, RPL3, PRELID2, EPHA2, HNRNPA1, PTPN12, DST, TNFRSF10B, ITGA6, AXIN2, EWSR1, FNDC3B, EDAR, BBX, MSI2, SREK1, SEPTIN9, SND1, ATXN1, AGAP1, MED13L, MAP4K4, WAC,
NCKAP1, MACF1, MDM2, USP9X, ANK2, GBE1, ESRP1, NAMPT, ANKRD11, MYH9, PIK3C3, SFPQ, INSIG2, RREB1, SPAG9, SEC23A, POLR2B, ADAM17, ZNRF3, ANKRD10, MBNL2, KLC1, NIBAN2, COG5, VEGFA,
RPL41, RFX7, ATP11B, UBA5, ANKRD36, CCSER1, CAMTA1, HNRNPDL, ARHGAP32, HOOK2, NAV2, UTRN, HNRNPA3, WDFY3, SACK1B, CD46, PFKP, HSPA8, BNIP3L, SYNCRIP, YEATS2, TOP1, GRB10, RB1CC1, SNX13

Decreased expression (100):
GAPDH, PTMA, TMSB10, RPS6, TPT1, HSPA5, IER3, ACTG1, RPLP1, RPL35A, CD55, RPS19, RPS24, RPS8, RPL23, RPL34, RPS27A, EGR1, HSP90B1, RPS25, RPL12, RPLP0, RPL11, HSP90AA1, RPS29,
RPS4X, RPL26, ANXA2, RPL32, RPL36, EIF1, PABPC1, RPL19, HMGA1, RPLP2, UBC, EMP1, RPS3, S100A10, RPS14, RPL8, RPL5, RPL31, S100A6, EEF2, RPS13, LAMB3, MT2A, RPS15, RACK1,
LOC112694756, LDHA, RPL35, RPS5, ANXA1, ERO1A, FTL, RPL13A, AHNAK, RPS28, RPS16, RPS21, S100A9, RPL7A, RPL7, RPL15, ARL6IP1, SERPINB1, RPS23, RPL28, RPL9, RPS12, RSL1D1, MT1X, NUCKS1,
RPS27, HSPD1, LOC102724023, SQSTM1, RPL18, RPS17, HLA-B, RPL37A, RPL10A, PERP, CALM1, AREG, S100A11, KHDRBS1, ATP5F1B, ENO1, RPS11, HMGA2, KLF6, RPL38, RPL30, RPL27A, EEF1G, ARF1, ZFP36L1
